Gene list: CPC009 A549 24H-BRD-K02641134-10.0
Species: Homo sapiens
Database: Enrichr library LINCS L1000 Chem Pert
Set type: genes differentially expressed after treatment with a drug or compound
Resource: https://clue.io/

Up-regulated or higher (73):
ITGA4, ZXDC, COCH, NCKAP1, ZWINT, KIRREL1, PSG3, BRAP, TAPBPL, IFT81, MDN1, WSB1, NR4A1, ZWILCH, NRXN2, NCR3, ADA, KLC2, PRY, ZXDB, NFKBIB, VIPAS39, CYP2A7P1, CARD8, CETN3,
DPYSL4, GNG5, ACTL7A, ITIH3, PPP3R1, NPM1, DBNDD1, ATP13A1, APEH, FAM234B, IL16, KERA, FN1, KAT7, ATP9A, KRT4, TACC2, IGFALS, ADAMTS8, MACF1, HAVCR1, OTOF, BNIP3, DTNA, BTN2A1,
NTRK2, ABHD6, CYP2E1, MARCHF1, IGF2R, RPA2, ADRA1A, CLCNKB, ITM2B, ARHGDIA, CEP57, MTMR7, ENTPD4, LHX1, ARHGEF10, IDS, TBC1D1, HINT1, KIF18B, DUSP26, SYNRG, MAP2K2, ARF6

Down-regulated or lower (110):
AAK1 ACACB ACAN ACAP1 ACOX1 ACTB ADGRB1 ADGRB3 ADM APOB APOC4 APOE ARHGEF17 ARHGEF40 ARIH1 ARL3 ARRB2 ARTN ASGR1 ASGR2 ATF7IP ATG9A ATP2B2 ATP5MJ BABAM2
BACE2 BAHD1 BCKDK BCL10 BLVRA CADM4 CAPN10 CASP2 CASP3 CCHCR1 CCL5 CCNL1 CDK1 CEACAM1 CGGBP1 CHD7 CIB2 CLDN5 COPS8 CREB3L1 CRLF2 DBR1 DDAH2 DIDO1 DIP2A
DNAJC12 DNAJC4 DNASE1L2 DPT DUX1 DYNLL1 EHMT1 EIF3B ELK1 ELK4 ERAP1 ERG EXOC5 FEZ2 FGFR2 FGFR4 FTSJ1 GABRR2 GART GAS1 GFI1B GHITM GNAS GSTZ1 GTSE1
HEBP1 HLF HLTF HMBS HSD17B12 IKBKE IL1B INPP1 KHDC4 LAMA3 LSR MAMLD1 MIF MISP MMP1 NPRL2 NRCAM PLA2G4A PLEKHJ1 PLXNA1 PRB1 PSG6 PSME2 PTPRF PUDP
PUM2 RAB27A REX1BD RRS1 RSRP1 SATB1 SEC22B SKIC2 TFDP1 TPD52L2
